Set: BRD-A09719808_NCGC00188536-01_HCC515_6.0_h_10.0_um
Species: Homo sapiens
Database: Harmonizome dataset LINCS L1000 CMAP Signatures of Differentially Expressed Genes for Small Molecules
Set type: small molecule perturbation
Association: gene-small molecule associations by differential expression of gene following small molecule perturbation
Measurement: gene expression by L1000 assay

Increased expression (95):
NEAT1, CHORDC1, SFTPB, CSRP1, GRWD1, DNAJB1, HSPA1A, SULF1, MFAP5, H2AC6, HMOX1, CXCL8, RHOB, FOS, CADM1, COL10A1, JUNB, TRIB1, HMGCS1, SLC31A2, NR4A3, RAPGEF5, MFAP2, JUN, BGN,
HERPUD1, CDC42BPA, DUSP6, BAG3, SFTPD, IGLL3P, PON3, VDR, NFIL3, PPP1R15A, RGS2, TRIM2, JCHAIN, IGLV2-23, CTSE, ASPN, SFTPA2, EGR1, COL11A1, INHBA, CD55, DDC, HSD17B11, BTG2, MSLN,
DNAJB9, NR4A2, TCF7L2, GADD45B, TRD, SERPINH1, COL1A1, ARHGEF2, IGKV4-1, ROBO1, GNAS, 1060P11.3, GNAI1, ISG20, NDRG1, IGL, ODC1, CEMIP, TRDV3, DUSP1, POSTN, EFNA1, EGR2, SGK1, NR4A1,
MTUS1, FOSB, TMEM176B, IER5, LIMCH1, IGKV1-5, HSPA6, IGHM, ATF3, MMP1, THBS2, PLCB1, IGKC, HSPH1, DSG3, DCN, DDIT3, KRT6A, CXCL2, NDNF

Decreased expression (50):
- PPAT (phosphoribosyl pyrophosphate amidotransferase)
- ALOX5 (arachidonate 5-lipoxygenase)
- LCN2 (lipocalin 2)
- SET (SET nuclear proto-oncogene)
- FABP5 (fatty acid binding protein 5)
- CRK (CRK proto-oncogene, adaptor protein)
- ZMAT3 (zinc finger matrin-type 3)
- NFIB (nuclear factor I B)
- S100A9 (S100 calcium binding protein A9)
- ADH1B (alcohol dehydrogenase 1B (class I), beta polypeptide)
- DEFB1 (defensin beta 1)
- CAV2 (caveolin 2)
- PFKP (phosphofructokinase, platelet)
- RBP1 (retinol binding protein 1)
- DCK (deoxycytidine kinase)
- KANK1 (KN motif and ankyrin repeat domains 1)
- GPX3 (glutathione peroxidase 3)
- C7 (complement C7)
- CPNE3 (copine 3)
- PLAAT4 (phospholipase A and acyltransferase 4)
- MTA1 (metastasis associated 1)
- TTC3 (tetratricopeptide repeat domain 3)
- USP46 (ubiquitin specific peptidase 46)
- TMSB15A (thymosin beta 15A)
- GPX1 (glutathione peroxidase 1)
- FBXO21 (F-box protein 21)
- DUSP3 (dual specificity phosphatase 3)
- CYP3A5 (cytochrome P450 family 3 subfamily A member 5)
- EFEMP1 (EGF-like fibulin extracellular matrix protein 1)
- G0S2 (G0/G1 switch 2)
- TCTN1 (tectonic family member 1)
- RRP1B (ribosomal RNA processing 1B)
- GRN (granulin precursor)
- LITAF (lipopolysaccharide induced TNF factor)
- RARRES1 (retinoic acid receptor responder 1)
- CP (ceruloplasmin)
- CLU (clusterin)
- RPL39L (ribosomal protein L39 like)
- UBE2G2 (ubiquitin conjugating enzyme E2 G2)
- MMD (monocyte to macrophage differentiation associated)
- FOLR1 (folate receptor alpha)
- CDC42 (cell division cycle 42)
- CRABP2 (cellular retinoic acid binding protein 2)
- ASRGL1 (asparaginase and isoaspartyl peptidase 1)
- CD24 (CD24 molecule)
- IGF2BP3 (insulin like growth factor 2 mRNA binding protein 3)
- COL4A1 (collagen type IV alpha 1 chain)
- CRIP2 (cysteine rich protein 2)
- ADRB2 (adrenoceptor beta 2)
- EGFR (epidermal growth factor receptor)
